# CPC001 PC3 6H-syk inhibitor-10.0

Organism: Homo sapiens
Source: Enrichr library LINCS L1000 Chem Pert
Set type: genes differentially expressed after treatment with a drug or compound
Resource: https://clue.io/

Up-regulated or higher (48):
ALDOA, ALPK1, ARID4B, AURKA, BNIP3, CCDC30, CDH3, CHAC1, CLEC1B, CLOCK, DNMT1, ETF1, FAH, HMOX1, HSPA14, HUNK, IFT81, IGF1R, INTS9, ITCH, LIN7A, MLEC, NCR1, NPEPL1, NPR1,
NQO2, NRIP3, NRTN, PGAM1, PKLR, PLSCR2, PPP1R14B, PPP1R7, PTPN21, RAF1, REEP4, RPA1, RREB1, SFRP1, SIGLEC8, SLC29A1, SOX11, SPICE1, STAMBP, TAPBPL, TF, ZSCAN18, ZWILCH

Down-regulated or lower (25):
- BBS4 (Bardet-Biedl syndrome 4)
- ZYX (zyxin)
- CLDN7 (claudin 7)
- ARL4C (ARF like GTPase 4C)
- UBR5 (ubiquitin protein ligase E3 component n-recognin 5)
- ARHGAP15 (Rho GTPase activating protein 15)
- CEP72 (centrosomal protein 72)
- CHI3L1 (chitinase 3 like 1)
- PPP1R17 (protein phosphatase 1 regulatory subunit 17)
- ZSCAN12 (zinc finger and SCAN domain containing 12)
- DCTN5 (dynactin subunit 5)
- FN1 (fibronectin 1)
- BABAM2 (BRISC and BRCA1 A complex member 2)
- BLK (BLK proto-oncogene, Src family tyrosine kinase)
- ZNF91 (zinc finger protein 91)
- CHMP1B (charged multivesicular body protein 1B)
- CACNG5 (calcium voltage-gated channel auxiliary subunit gamma 5)
- CREM (cAMP responsive element modulator)
- ZPBP (zona pellucida binding protein)
- GOLGA1 (golgin A1)
- ZZEF1 (zinc finger ZZ-type and EF-hand domain containing 1)
- YBX3 (Y-box binding protein 3)
- ACSBG1 (acyl-CoA synthetase bubblegum family member 1)
- CACNG4 (calcium voltage-gated channel auxiliary subunit gamma 4)
- CNPY2 (canopy FGF signaling regulator 2)
